CRCGN015_MCF10A.TP53.M_24H:F05
Homo sapiens, Harmonizome dataset Carcinogenome Chemical Perturbation Carcinogenicity Signatures

BRD-K63993117 34.16 um perturbation at 24 h in MCF10A.TP53.M (Carcinogenome)

Set type: small molecule perturbation
Association: gene-small molecule perturbation associations by differential expression of gene following small molecule perturbation
Measurement: gene expression by L1000 assay

Increased expression (13):
WFS1, RPL39L, C2CD2, DNAJB2, AGR2, HBB, DCUN1D4, TIMM22, FGFR4, SGCB, TOMM34, PACSIN3, TIAM1

Decreased expression (12):
PPP2R5E, TEX10, YME1L1, PSMB8, GRN, DNAJA3, CDC45, THAP11, GNAS, OXA1L, TIMP1, NIPAL2
